Gene set: CPC002 PC3 24H-pd 198306-10.0
Species: Homo sapiens
Database: Enrichr library LINCS L1000 Chem Pert
Set type: genes differentially expressed after treatment with a drug or compound
Resource: https://clue.io/

Up-regulated or higher (93):
- POLE2 (DNA polymerase epsilon 2, accessory subunit)
- UBQLN2 (ubiquilin 2)
- PTK2B (protein tyrosine kinase 2 beta)
- NUBP2 (NUBP iron-sulfur cluster assembly factor 2, cytosolic)
- ATP1A1 (ATPase Na+/K+ transporting subunit alpha 1)
- MAIP1 (matrix AAA peptidase interacting protein 1)
- OR2B2 (olfactory receptor family 2 subfamily B member 2)
- UBE2C (ubiquitin conjugating enzyme E2 C)
- DNAH9 (dynein axonemal heavy chain 9)
- MNAT1 (MNAT1 component of CDK activating kinase)
- CROCC (ciliary rootlet coiled-coil, rootletin)
- GREM2 (gremlin 2, DAN family BMP antagonist)
- FBXO9 (F-box protein 9)
- RBM15B (RNA binding motif protein 15B)
- ACTG1 (actin gamma 1)
- PRKAG2 (protein kinase AMP-activated non-catalytic subunit gamma 2)
- RTN3 (reticulon 3)
- AKR1C2 (aldo-keto reductase family 1 member C2)
- REX1BD (required for excision 1-B domain containing)
- BEX4 (brain expressed X-linked 4)
- BTF3P11 (basic transcription factor 3 pseudogene 11)
- BCL2L14 (BCL2 like 14)
- BAP1 (BRCA1 associated deubiquitinase 1)
- STXBP2 (syntaxin binding protein 2)
- DDX18 (DEAD-box helicase 18)
- AP1S1 (adaptor related protein complex 1 subunit sigma 1)
- EPN2 (epsin 2)
- CEP76 (centrosomal protein 76)
- DBH (dopamine beta-hydroxylase)
- UNC93B1 (unc-93B1 regulator of TLR signaling)
- DSC2 (desmocollin 2)
- GDI2 (GDP dissociation inhibitor 2)
- GTSE1 (G2 and S-phase expressed 1)
- DNAJB1 (DnaJ heat shock protein family (Hsp40) member B1)
- TRAPPC3 (trafficking protein particle complex subunit 3)
- ATP2B1 (ATPase plasma membrane Ca2+ transporting 1)
- SLC27A3 (solute carrier family 27 member 3)
- CYP2W1 (cytochrome P450 family 2 subfamily W member 1)
- CCL25 (C-C motif chemokine ligand 25)
- SYK (spleen associated tyrosine kinase)
- FOXRED2 (FAD dependent oxidoreductase domain containing 2)
- ATF1 (activating transcription factor 1)
- C2CD5 (C2 calcium dependent domain containing 5)
- SNCA (synuclein alpha)
- CRLF2 (cytokine receptor like factor 2)
- CEP72 (centrosomal protein 72)
- PHKB (phosphorylase kinase regulatory subunit beta)
- CAT (catalase)
- PLCE1 (phospholipase C epsilon 1)
- DNMT3L (DNA methyltransferase 3 like)
- SMC1A (structural maintenance of chromosomes 1A)
- ATXN10 (ataxin 10)
- CD40 (CD40 molecule)
- VWA7 (von Willebrand factor A domain containing 7)
- ANP32A (acidic nuclear phosphoprotein 32 family member A)
- NOSIP (nitric oxide synthase interacting protein)
- ADCY2 (adenylate cyclase 2)
- HSD17B11 (hydroxysteroid 17-beta dehydrogenase 11)
- EPOR (erythropoietin receptor)
- PKP3 (plakophilin 3)
- CPA4 (carboxypeptidase A4)
- ASRGL1 (asparaginase and isoaspartyl peptidase 1)
- CYP2R1 (cytochrome P450 family 2 subfamily R member 1)
- COL1A1 (collagen type I alpha 1 chain)
- CTRB2 (chymotrypsinogen B2)
- SDHAF3 (succinate dehydrogenase complex assembly factor 3)
- DTL (denticleless E3 ubiquitin protein ligase adapter)
- GRID2 (glutamate ionotropic receptor delta type subunit 2)
- CBLL1 (Cbl proto-oncogene like 1)
- C5 (complement C5)
- DPT (dermatopontin)
- TCP10L (t-complex 10 like)
- DCAF10 (DDB1 and CUL4 associated factor 10)
- PCK2 (phosphoenolpyruvate carboxykinase 2, mitochondrial)
- SPACA9 (sperm acrosome associated 9)
- HTR3A (5-hydroxytryptamine receptor 3A)
- COL8A2 (collagen type VIII alpha 2 chain)
- HNRNPH3 (heterogeneous nuclear ribonucleoprotein H3)
- CDH3 (cadherin 3)
- GRM5 (glutamate metabotropic receptor 5)
- COPS7A (COP9 signalosome subunit 7A)
- APOE (apolipoprotein E)
- EMC7 (ER membrane protein complex subunit 7)
- ALDH3A2 (aldehyde dehydrogenase 3 family member A2)
- LDB3 (LIM domain binding 3)
- ACSF2 (acyl-CoA synthetase family member 2)
- RRP8 (ribosomal RNA processing 8)
- HS2ST1 (heparan sulfate 2-O-sulfotransferase 1)
- JUN (Jun proto-oncogene, AP-1 transcription factor subunit)
- THAP11 (THAP domain containing 11)
- CDHR1 (cadherin related family member 1)
- ADH5 (alcohol dehydrogenase 5 (class III), chi polypeptide)
- RABL6 (RAB, member RAS oncogene family like 6)

Down-regulated or lower (105):
FOLH1, CDC14B, DUSP3, PRUNE1, ARL1, CACNB1, DDX3X, FRAT1, CDH18, CCL5, MYL9, COL4A6, ELMO1, IGFBP6, MAPKAPK2, CHIC2, TFDP1, ATP8B4, CD47, RECK, GMIP, APPBP2, ATP6V1D, EHMT1, AURKA,
CCNK, FLJ11292, BCL6, CNOT4, HLA-DRB6, HSP90B1, CACNG2, LYRM1, DEGS1, CYP2C9, GK, CACNG1, AMH, CES3, CADM4, COPZ1, TIMM17B, NUS1P3, API5, DAXX, DBN1, ADCY1, ARMC8, SACK1E, FXYD3,
RAB11B, AMD1, GABRG2, ARHGAP25, NTRK2, HROB, LSR, COX5B, ZC2HC1C, PSME2, LINC01565, ARHGAP15, EGFR, DCAKD, APAF1, ATRX, ALAD, GJB5, SPAG7, GPX7, CDKL5, BCAR3, BMP1, DNAJC1, ADGRE3,
HFE, APC2, COL5A1, GRN, EHBP1, EED, ITGB5, CR2, KIFBP, MDN1, H2AC8, FRAT2, CCDC33, ATP5MJ, JMJD6, ANKRD2, ASB1, C2CD2, CDV3, GPATCH3, ESRRA, NENF, ACTB, ACTR5, GFI1B,
CAPRIN1, STX4, CEP85, ARAP3, FUBP1
